# SART1

Organism: Homo sapiens
Source: Harmonizome dataset CM4AI KOLF21J CRISPRi Gene Perturbation Atlas
Set type: gene perturbation
Association: gene-gene perturbation associations by differential expression of gene A following perturbation of gene B
Measurement: gene expression by RNA-seq

squamous cell carcinoma antigen recognized by T cells. This gene encodes two proteins, the SART1(800) protein expressed in the nucleus of the majority of proliferating cells, and the SART1(259) protein expressed in the cytosol of epithelial cancers. The SART1(259) protein is translated by the mechanism of -1 frameshifting during posttranscriptional regulation; its full-length sequence is not published yet. The two encoded proteins are thought to be involved in the regulation of proliferation. Both proteins have tumor-rejection antigens. The SART1(259) protein possesses tumor epitopes capable of inducing HLA-A2402-restricted cytotoxic T lymphocytes in cancer patients. This SART1(259) antigen may be useful in specific immunotherapy for cancer patients and may serve as a paradigmatic tool for the diagnosis and treatment of patients with atopy. The SART1(259) protein is found to be essential for the recruitment of the tri-snRNP to the pre-spliceosome in the spliceosome assembly pathway. [provided by RefSeq, Jul 2008] (NCBI Entrez Gene Database, 9092)

Increased expression (290):
LDHD TUBA8 LDB3 SLC60A1 RHCE OPN1SW ZFP28 MST1R TRPV3 AQP3 SERF1A F5 PCDHB4 TRIM68 SACK1E FUT3 CNTNAP1 SEZ6 F10 SHISAL1 ZNF441 MAGIX GABRD CCDC170 APP-DT
GJC3 NPY DRC3 SLC17A7 GFY MISP PCDHGA11 RHBDF1 KCTD18 OR52A5 SDR9C7 FGD2 ZEB2 GJA4 GJA9 MRPL45 SLC26A4 SLC26A9 CD5 SCN7A PROKR1 SIX1 SPOCK2 HRH1 MUC6
ZNF324 KCNE4 FAM229A CRIP1 NUDT18 MMP20 ATOH1 LGALS9 DPYSL4 KLLN SP6 SPP2 BAAT POSTN TGM1 BTLA SERPINE1 OR2B6 PCDHGB3 MYBPC1 AZGP1 ZBTB42 NME5 SLC16A8 TNC
HMX3 MAMSTR OR9H1 RGP1 FMO2 APOBEC3G LMNTD2 OR52E5 IFIT2 HTR3B ABCA8 CSAG3 LTA ACE2 ZNF221 PROP1 MCHR1 DNAAF19 TEX53 MAP3K4-AS1 PNMA8C SMIM45 SPAAR MEIOSIN ALKAL1
TAFA3 SPACA9 TTLL13 ASIC4 LGSN SAMD15 FAM43B NXPE3 PCDHB16 PCDHA6 RAB44 ZNF436 IZUMO1 OR2A7 LOC390937 ELAVL4 TAS2R30 MAG ACTA1 IDO2 ADPRH ALG10B GLIPR1L2 EXOC3L1 GJD3
GJD4 INSRR KLRF1 MIP C1orf162 ULBP1 RAET1E SSC5D GOLGA6B BATF2 CALML6 PEBP4 CDH13 TOPAZ1 ARFGEF3 TCF21 CMTM5 ALOX5AP STMND1 MAB21L3 LAMP3 DACT2 AGXT2 TMEM139 LRRC74B
DRD3 APBB3 KCNJ10 GPBAR1 NBPF8 CPZ PLAT SCT EDN1 PRM1 PHF21A MAP3K19 CDHR4 DPRX CRYBB2 SMKR1 TM2D3 CALHM2 PHOSPHO1 CDH19 SLC6A12 KCNF1 DUSP26 NPIPB15 TAC1
NACAD HPX GCOM1 TRPM8 PRAP1 ICAM2 POPDC3 SERPINB4 GPR149 OR51I2 SOX30 RSAD2 GLIPR1 SLC19A3 ALDH1A1 MEIG1 SNAP91 MPP4 SERTM1 LHX1 FGF4 OR52N4 OR52N1 CCDC178 FGF7
GOLGA8T ANXA8 ANXA1 PRR35 BIN2 EPHA10 AVIL KLK2 CD8A ZBED6 BCAS1 KLK14 GADD45A ITGB4 CYP7B1 POU4F3 ZPLD1 TMEM253 NT5C1A SCNN1B ANKRD53 AMH C10orf90 TG CYP26B1
REXO1 ETV4 PRELID1 PSMC5 C1orf116 CORO1A SNED1 LRPPRC CCKBR CACNA1G VAPB CMC2 GCA UTP14A USP48 JUNB CDX4 SRP14 RIOK2 COL16A1 STS IGF1R ZNF682 SLC39A3 QSER1
SLC12A8 RPS19BP1 PER2 PSMB5 ACOT13 ITGA2B CORO1B WDR83OS LRATD2 LGALS3BP SGSM2 LHFPL6 RAD54L2 ESPN MTHFD1 MTIF3 PBX3 DHX57 VPS36 FZR1 FZD2 CD63 TTC1 MRPL28 COMTD1
ZC3H8 EPN2 PJA2 DHPS NF2 ITGB1BP1 TMEM14C ZBTB49 ZDHHC8 MAP1LC3A ODR4 ZFYVE21 RACK1 FBXO8 ZCCHC9

Decreased expression (159):
HPCAL1 ROGDI PNPO MAP3K14 IQCE CHRNB1 CCDC60 AOX1 IL20RB TAF6 ZNF251 TBL3 TTPA CD96 TUBG2 BRPF1 PDGFB KCNJ12 SLC8A3 A1CF TMEM213 GALNT9 ORMDL3 NPR2 PRSS22
CHRNA10 C9orf153 COL8A2 TMEM190 CYP2C8 CLDN18 HPSE ATP5ME SPINDOC H2AC21 LRRC51 PPP2R2A FIBP BMP8A NCBP3 ALDH4A1 P3H1 VEGFD PLEKHG4 MYT1L ARID4B BLTP2 ACE DLEC1 GRIN3A
AFAP1L1 P2RY14 PLSCR2 FBP2 KCTD19 JAKMIP1 TGFA RABGGTA NLRC4 DUSP28 VWA1 RAB33A PCDHGA8 PCDHGA5 ART3 ROBO1 PRMT8 DUS1L EVL FBXL19 LATS2 SEMA4D GFRA1 CBX7 TSACC
WNT9A KCTD12 ATP2A1 PPIL6 RCBTB1 ANKS1B GALK2 AP5M1 SAMD3 HOMER1 ATP10A TMEM221 RSL1D1 DEPDC7 LMF2 TNIK PPP1R14A ENGASE HTRA1 UXT NADSYN1 MRPS25 ASGR1 DNAJC9 CSAD
KCNJ6 USP16 TMEM52 EIF1AD NPLOC4 MZF1 MDP1 PLEKHH1 KIF5B ABL2 SLC13A3 DHRS7B PCOLCE2 GAL3ST3 DNAJC1 ST3GAL6 AGRN TCF4 ABLIM1 THUMPD3 SUSD6 ALDOA TMEM17 MYRF SLC26A8
PDE6G CHURC1 MFGE8 ASXL1 ATF6B ZMIZ2 SYCE2 SRP72 MUTYH CNKSR3 PGAP4 HECTD4 TCL1A H3C1 PCSK1 C4orf51 NOL3 HS1BP3 KLHL14 RASGEF1C CACNB1 TRIM72 TIGD2 HELZ2 QRICH2
RBP2 TRIM34 LTB4R CMC4 AKAP11 PTPRG ZNF134 SEPTIN10 SMARCC1
